Set: Animal Acute-On-Chronic Alcoholic Ddc GSE119953 5
Species: Mus musculus
Database: Enrichr library RNAseq Automatic GEO Signatures Mouse
Study: GSE119953
Set type: genes differentially expressed between conditions of a GEO RNA-seq study

Up-regulated or higher (250):
Gpx3, Uap1l1, Acot9, Ccdc120, Art4, Cebpd, Ly6d, Casp4, Map3k14, Emp2, Frzb, Tbc1d9, Fam180a, Gramd1b, Adamts10, Elapor1, Kcnj2, Gsn, Cdkn2c, Clca3a1, Ehf, Cx3cl1, Fam110c, Ngf, Myo5a,
Dusp8, Vim, Sybu, Abcc9, Bicc1, Plod2, Steap2, Cnbd2, Thbs2, Eml6, Kcnj8, Apobec3, Scara3, Cftr, Asb4, Map3k6, Abcc5, Fbn1, Pdzrn3, Cd200l1, Pdp1, Tff3, Gpnmb, Tgfbi, Scube1,
Tagln2, Adamts12, Dtx3, Abr, Ncam1, Zfp867, Fabp4, Itgbl1, Apoa4, Arhgap22, Adamtsl2, Mtmr11, Spaca6, St6gal1, Slc23a2, Cyp2c29, Cyp2b10, Klf6, Casp12, Cfap69, Hand2, Fkbp5, Pam, Cygb, Usp11,
Cers6, Dst, Hexa, Lsp1, Clec7a, Ddr1, Dpt, Ptpn13, Pdgfrb, H4c12, Psd4, Cd34, Lbh, Clec1a, Clmp, Cldn8, Esm1, Scn7a, Olfml3, Cd24a, Tes, Gabra3, Pawr, Epcam, Rad51b,
Lamc3, Ints6l, Ano6, Crispld2, Gm5859, Ttc39a, Sema5a, Usp35, Pdgfra, Nedd9, Col6a3, Cxcr4, Mt2, Pamr1, Lynx1, Sema6b, Cnmd, Cfap53, Clstn1, Adamts15, Atp10a, Gdf10, Pls1, Synj2, Ccdc80,
Tspan8, Cyp1b1, Tmsb10, Parp8, Ggt5, Cd63, Sirpb1a, Cerk, P2ry6, Osmr, Ift57, Hpgds, Itgax, Smpd3, Sestd1, Mrc2, Tcaf1, Galnt15, Sp140, Glis3, Pde4d, Plek, Ahnak, Wls, Itga2,
Gas6, Map4k4, Il1rl2, Dkk3, Havcr2, Cacna2d1, Il10rb, C1qtnf7, Plekhs1, Lrtm2, Ncapg2, Fermt1, Flot1, Vcam1, Mt1, Emilin1, Epdr1, Ms4a7, Myof, Dcdc2a, Hkdc1, Col6a1, Grin2d, Nfkb2, Iqgap1,
C7, Itgb8, Col4a5, Mmp7, Spink1, Tbx20, Akt3, Evi2b, Fbln1, Thbs1, Alcam, Spp1, Svep1, Lama2, Srrm4, Sparcl1, Rnf150, Nrxn1, Pfkp, Slc5a1, Miga1, Gpr153, Mustn1, Gm13301, Itgb6,
Fbn2, Prkar2b, Ly9, Fmo2, Gm7694, Vill, Fxyd5, Cx3cr1, Adamtsl3, Rnasel, Rbms3, B4galt6, Ccdc198, Slc16a9, Mthfd1l, Pak1, BC034090, Mmp2, Igf1r, Maff, Specc1, Sh3bp4, Arhgef28, Il1rn, Ntf3,
Pcdh7, Lgi2, Cttnbp2nl, Spire1, Bcl2a1b, Peg3, Emp1, Sh3pxd2b, Robo2, Unc5b, Rragd, Dcn, Slc37a1, Plxdc2, Cerkl, Tlr13, Ntrk2, Setbp1, Slc4a3, Fhl2, Clip2, Lum, Cysltr1, Pcdh9, Pld1

Down-regulated or lower (250):
4921513D11RIK, Aadac, Aadat, Aagab, Aarsd1, Abat, Abcd3, Abcg2, Abhd15, Abhd6, Acadsb, Acbd4, Aco1, Adgra3, Adgrf1, Afm, Agpat2, Ahctf1, Ak2, Alas2, Aldh1l1, Aldh7a1, Apoc2l, Apol7a, Apoo,
Asl, Ass1, Atp5f1a, Atp5f1b, Atp5mf, Atp5po, BC029214, Bdh2, Bhmt, Bhmt2, Ca14, Ca5a, Cadm4, Caprin1, Cers2, Ces1f, Ces2c, Clec2h, Clic5, Clstn3, Cmbl, Cnbp, Coq8a, Cox7a2, Cox7b,
Cps1, Cryl1, Cth, Ctnnbip1, Cyb5b, Cyp2c23, Cyp2c67, Cyp2f2, Cyp2j6, Cyp2u1, Cyp4a12b, Cyp4v3, Cyp7b1, D5Ertd579e, Dbt, Dct, Ddc, Ddhd2, Ddt, Dera, Dlst, Dmgdh, Dolpp1, Gpt, Dph2,
Dpy19l3, Egfem1, Ehhadh, Emc9, Ethe1, Etnppl, Exph5, Fbp1, Fdxr, Fem1a, Fras1, Ftl1, Gapdhrt, Gcat, Gcdh, Gchfr, Gfm1, Galt, Ghr, Gldc, Gls2, Glyctk, Gm13880, Gm15374, Gm4956,
Gnmt, Gpt2, Grm8, Gstm6, Gstp1, H2-Q10, Hal, Hdhd3, Hectd2, Hgd, Hibadh, Hprt1, Hsd17b12, Hsd17b2, Hsd3b2, Hsd3b3, Hsd3b5, Htra4, Idh3b, Igfals, Isoc2a, Ivd, Kif13b, L2hgdh, Lactb2,
Lama3, Leap2, Letm1, Lrrc58, Mccc2, Mdh1, Mecr, Mif, Mme, Mpst, Mrps10, Mrps18b, Mrto4, Mtarc1, Mtch2, Mtif2, Mup-ps16, Mup-ps6, Mup-ps7, Mup12, Myo1b, Myo6, Nags, Nars2, Nat10,
Nat8, Nat8f5, Ncam2, Ndufa10, Ndufaf1, Ndufb10, Ndufs1, Ndufv1, Nipsnap1, Notum, Nsmf, Nsun2, Nudt7, Obp2a, Ola1, Pah, Pcdh18, Pdhb, Pdilt, Pdk4, Pecr, Pgam1, Pgam5, Pgk1, Pgpep1,
Phb1, Plcg1, Pop1, Ppp1r3c, Ppp1r9a, Prdx5, Prodh, Prodh2, Proser2, Ptgds, Pwp2, Qdpr, Qprt, Rmdn2, Ropn1l, Rpusd3, S1pr1, Sardh, Sdhb, Sdhd, Sdr9c7, Sec14l2, Selenbp1, Serpina1e, Serpine2,
Sirt7, Slc13a2, Slc17a3, Slc22a28, Slc22a30, Slc25a17, Mup1, Slc30a10, Slc35d2, Slc39a2, Slc47a1, Slc60a2a, Smarcd2, Spc24, Srd5a1, Srgap3, Sucnr1, Sult5a1, Suox, Susd4, Tbcel, Me1, Timm10, Timm9, Tlcd2,
Tmem14c, Tmem150a, Tmem25, Tmx2, Tpd52l1, Trhde, Trub1, Tsc22d1, Tst, Ttr, Tuba4a, Ube3c, Uck1, Ugt1a6a, Ugt1a6b, Ugt2a3, Ugt2b1, Ugt3a2, Uqcr10, Uqcr11, Uqcrc2, Urgcp, Usp38, Whamm, Zfp982
